# triptolide GSE28662 mcf7:289

Organism: Homo sapiens
Source: Enrichr library MCF7 Perturbations from GEO
Set type: genes differentially expressed in MCF7 cells after a perturbation
Resource: http://www.ncbi.nlm.nih.gov/geo/

Up-regulated or higher (16):
CTSK, TYRP1, RASA4, COX16, TMEM160, CEL, ANXA4, DBNDD1, KLK5, EVL, DRP2, PPP4C, BMP15, CLIC1P1, CCDC70, ATP6AP1

Down-regulated or lower (584):
MED7, TRAPPC2, ORC2, ZNF3, ZNF263, SLC25A38, CCP110, PAXIP1, CTCF, POLD3, PRPF38B, SCAF8, FOXK2, CLK4, BAG5, SLC30A1, MRPS30, PPM1A, AMIGO2, TOGARAM1, CITED2, NOL11, QTRT2, MRFAP1L1, ACVR2A,
SOX4, ZNF273, SRSF4, ID2, MRM3, SMURF1, PPP1R10, RBM22, USP1, RBM23, TMEM243, HPS5, KMT5B, RDH14, CASD1, TRIB3, NUP153, CPSF7, DBF4, MCL1, NRBF2, ARID4B, HOXC6, ZC3H4, EFNA1,
FNBP4, DYRK2, INTS12, GABPB1-IT1, TSPYL5, ABL1, ID1, UIMC1, RPUSD2, ANKRD46, GRHL2, TEFM, CENPA, RNF111, CENPQ, DUSP11, KIF2A, CCNE2, KANSL2, MED6, MYNN, ZNF764, CHSY1, E2F6, FKBPL,
MGAT2, PWP2, KIF15, TEX10, RNF103, BCL6, WEE1, TSKU, VANGL1, MSMO1, SIRT1, UBC, MOAP1, PANK2, BIRC2, LIPT1, PDGFA, SMG1, NAXD, PPRC1, TIMM9, YTHDF2, ABRAXAS2, EIF2AK3, ELF2,
GARRE1, ZNF451, CSTF1, ELF1, AEN, NCK1, N4BP2L2, NSUN3, PNN, ZNF85, NOAZFP, XBP1, HEATR6, PUM2, KNOP1, SLC25A36, CBLL1, GOLGA4, RMI1, NFKBIA, RNF4, SLC38A2, C12orf43, NR3C1, UBL4A,
CDR2, CSNK1D, ADNP, SETD1B, RFC4, DNAJB9, ZKSCAN4, KHDC4, HINFP, ISG20L2, DNAJB1, NEIL3, NFIL3, ARF6, PALB2, VPS37C, URB2, TMEM11, FASTKD3, CHST15, UTP14C, SLC61A1, IRS1, AMOTL2, IRX5,
POLG2, ANKRD49, CASP8AP2, ING3, KIF18B, AURKA, ZBTB5, ZCCHC10, ZBTB11, CCNE1, ALKBH1, IER5, ATG101, PLEKHF2, IRS2, ZNF267, FBXO28, PTCD1, ASPM, MAD2L1BP, NUP58, KIN, TUBD1, HILPDA, SPEN,
OSER1, ZNF232, KIF23, ARID5B, TBK1, ZNF239, ZNF217, OXSM, RBM15, FAM50B, TRIM33, TRIM32, TOPBP1, TOB1, ZNF281, CEBPB, RPP14, CEBPZ, GOLPH3, LRIF1, RNF113A, CYP1A1, MCM10, SP3, NAT1,
ITPRID2, MTERF1, RNF139, TTK, ZNF408, TUFT1, RANBP6, GPATCH2, CROCCP2, RBM25, TXNL4B, NDEL1, TFAP2A, CDKN1B, IP6K2, FOXA1, SAC3D1, ELF4, EIF4ENIF1, UGCG, OXR1, NACA4P, TGS1, RAB11FIP2, BARD1,
FADD, NAA16, CHD1, CGRRF1, MED17, INTS6, BICD2, KLF10, RBM4, GMNN, TFAP2C, NRIP1, MAK16, NBPF15, REV1, RABGGTB, FAM53C, NKRF, MSL2, MSL1, OSR2, BANP, ZFAND5, PEX11B, TAF7,
MAPK6, PPP1R8, E2F8, KIF18A, NCOA6, CDCA4, TROAP, GUSBP1, RLF, ZCCHC8, MEPCE, LOC728980, RAP2B, WDR82, GATA3, WDR43, HJURP, TSEN2, SEMA4C, SEC24B, SIRT7, MIEF1, EIF1B, RESF1, RCHY1,
AVPI1, METTL18, ARL4A, YTHDF1, ASB6, YTHDF3, CCDC59, SLC19A2, GEMIN6, HMGXB4, BAG2, BTN2A1, MACIR, ZBTB24, GGNBP2, ZNF24, DKK1, ACKR3, TAF5, TGIF2, MTPAP, TSC22D1, TPTE, MTERF3, AKAP8,
FBXO34, BCL10, RPL17P36, MPHOSPH10, KLHL9, ZBED5, DTL, POLR3F, THAP10, IFRD1, TENT4A, ASXL1, ELF3, IMP3, NBPF11, SHOC2, ATF4, SCO2, BYSL, POLR1C, GTF2H2B, PAXBP1, CEP76, F8A1, SETD5,
LRRC8D, DUSP2, AIRIM, MRM2, SMG8, CDK7, CEP72, YY1AP1, AMD1, EIF4A2, DCLRE1B, KBTBD2, RGPD8, KRCC1, GIN1, IER2, TRIM13, SIAH1, RNF43, CEP350, BTG1, ZZZ3, CCNG2, ZBTB3, MFAP1,
CYP1B1, PPWD1, PTRH2, CDK1, ESRP2, MTRR, FAM13B, EFNB2, ZNF189, ID2B, TTF1, BCOR, TMEM177, MYC, RCL1, ZNF587, TBPL1, ZIC1, GTF3C4, NXT1, SERTAD2, PRP4K, ZNF623, ZNF562, DNAAF2,
ZNF107, RNF38, TBC1D12, HIVEP1, MYLIP, OSBPL11, FICD, UNC50, BAMBI, E2F3, DDIT4, VCPKMT, HAUS3, LOC730390, NDC80, ZNF146, B3GNT1, ZNF26, ID3, CRTC3, SLC25A32, SART3, TWNK, UBXN7, HMGCR,
NIF3L1, ZMYM2, CKS2, TGIF1, GABPB1, TAF1D, GCC1, THAP11, ORC6, TRIM27, TBP, FASTKD5, E4F1, NOC3L, LEMD3, PRR15L, STIL, EIF5, LRCH3, KIAA0485, SDHAF1, SLC20A1, DPF2, ATXN7L3B, RNF34,
EED, BRD2, INSIG1, ZNF410, TLK2, ZBTB1, OBI1, SF1, KLHL21, C6orf120, POP7, NFE2L2, AUNIP, SCYL3, KLF4, DYRK1A, ALMS1, CDCA8, IST1, PIGC, CRKL, XYLT2, BORA, FBXL14, ADNP2,
NUFIP1, ICE1, S100PBP, HOXC10, DEPDC1, PDS5B, BRIX1, RMC1, CENPC, DENND4B, MED23, ZNF19, CCNL1, ZNHIT6, ZNF274, ADO, PNRC2, FBXO5, NDUFAF4, KDM3A, HES1, NET1, ZNF160, TUT7, TRIB1,
KDM2A, C6orf47, CLP1, GMEB2, ZCCHC2, HERPUD1, RRS1, HNRNPA1P33, THUMPD1, ZNF22, RBM39, PRDM4, DBR1, STAM, DNAJC7, RIOX1, MEX3C, SLBP, FANCF, KBTBD4, TXNIP, RYBP, RND3, POGK, PPM1D,
MRPL46, RPP38, ZBTB10, MARCHF7, IER3, SRSF7, YRDC, ZNF468, INHBB, SAP130, ZNF282, COA7, TTC4, DTWD1, RIOK2, TIMM22, TMEM186, MID1IP1, GPATCH1, PUDP, ASNSD1, PARP2, POGZ, CDT1, EFNA4,
FRAT1, NPIPB3, LCMT2, MBD5, CYREN, CFDP1, MIS12, NOTCH2NLA, TMCO6, RBM5, SOCS5, JADE1, CPOX, BLCAP, PCGF1, PPP1R3D, ANKHD1-EIF4EBP3, RNF138, TBC1D30, TPBG, TYW2, NUP62, TENT2, SIAH2, RSRC2,
TBCC, ZNF302, RSBN1, MNX1, MAML1, RHOB, GTF2E1, ZNF184, HOXA7, TM2D3, COIL, PLK2, KLF11, TOB2, PER2, FRAT2, ANKMY2, TIPARP, TIGAR, C1orf174, ARHGAP29, RIC8B, GEMIN4, TASP1, USPL1,
PRKRIP1, SPATA2, ZNF12, TRIM26, RBM7, HSPBAP1, SMNDC1, VEZF1, TMEM223

Study: GSE28662
